# NXY-059

Organism: Homo sapiens
Source: Enrichr library LINCS L1000 Chem Pert Consensus Sigs
Set type: genes differentially expressed after treatment with a drug or compound
Resource: https://maayanlab.cloud/sigcom-lincs/#/Download

Up-regulated or higher (246):
CAPN2, CDKN2A, FBLN1, L1CAM, ROBO1, MRPL12, SMTN, CARS2, APOBEC3G, SPRED2, CASP10, ARL4A, FGFR2, PSRC1, HMGB2, CKB, XCL1, FBN1, IFT57, VANGL1, DPYSL3, PRC1, PCK1, USP13, DLC1,
IL18, CD1E, PPIB, CENPF, SI, AGAP1, MAGEA6, GABRE, FCGR2C, ICAM1, AMIGO2, SLCO3A1, IPO13, TPSAB1, ADAMDEC1, BOP1, FZD5, HLA-DQB2, NXN, ADSL, RNF19B, OGFOD3, CCR2, CALD1, ACOX2,
DHCR24, TGFBI, COL10A1, FCGR2B, TMC5, CCN5, LGR4, LAPTM4B, PON2, OTULINL, PLK1, TAX1BP3, CYBRD1, RNASE1, CDC42EP3, AXL, PLAAT3, HAT1, FASN, STAP1, SMC1A, INAVA, MAGEA3, CXCL11, SDC1,
AKR1C3, EMP3, PRSS21, CCL19, PDGFC, GREM1, SUN1, DNM1L, ORC1, CD40, TGFB1, CASP3, PPOX, DEGS1, AGTR1, PLEK2, DLG5, PRDX4, DMXL2, CXCL10, CADM1, CFTR, KCNMA1, MICALL2, AOC3,
ADGRF5, PIGB, CAMSAP2, CDC20, TBCD, GPR161, NEDD9, CFD, STT3A, KDM1A, DLX2, TPSB2, SPAG1, GNA11, TSPAN8, LGALS2, KCTD12, SLC25A6, ITGA6, RANBP1, CHN2, LIMCH1, CYTL1, UFD1, NUP85,
CLEC10A, CNIH4, JCHAIN, GSE1, RCAN2, PIEZO1, BAD, SUPV3L1, PLXNB2, STC1, KYNU, THBS1, OSBPL10, ST18, RALB, TFRC, EXT2, SLC18A2, PKP4, CNPY3, RPS4Y1, P2RY14, HSPA4, CALML5, GPD1L,
CAV1, RAB11FIP2, PAN2, GSTM3, CYP4B1, STEAP3, ADRB2, DKK1, CENPX, TMEM14B, INPP5A, ADD2, GTSE1, PPP3CA, COCH, MEP1A, PSMC3, GPR18, PEG10, ARNT2, MCM2, ODC1, COL4A6, FGL2, CSE1L,
PTGES3, FOXM1, AGRN, DEFA5, TSPAN4, HSP90AA1, CXCL9, FKBP4, PRG2, EPS8, DNAAF5, ACSL3, HSD11B2, RNH1, ASPH, NUP160, COMP, NELFCD, STK26, ACSL5, RGS16, TOX3, CD99, CST1, ATIC,
TLR4, NVL, NINJ2, STIP1, DPYD, MEST, PI4KA, RIN2, TFDP2, RAB32, SLC27A3, HSPA8, PSMA7, UBE2C, PLEC, PLA2G4A, XK, CILP, ZEB1, PMM2, AKR1C2, SST, SLC39A4, PRAME, CKS1B,
COL4A2, FABP1, SNRPG, CD1D, FAM13A, SLC7A5, ARPP19, COL3A1, DCN, TMEM164, SEMA3C, EHMT2, SLC20A1, ID1, ENPP2, NCF4, ITPR3, P2RY13, TMPRSS2, TESK1, TMEM106C

Down-regulated or lower (245):
PIK3C2B, AQP9, LSM1, DLST, ARHGEF3, BCL6, CAMLG, NDRG2, BMP6, ARHGEF6, COBL, CXCL5, HCLS1, ALDH3B2, SNAPC1, TACSTD2, NPAS2, NDRG4, UQCRH, ATP2B4, DNTT, SCGB2A2, BAX, TCN1, TMEM176A,
CPT1A, DSG3, NDUFA3, SLC2A10, TNFAIP3, NTS, CDKN1A, SLIT1, MT1F, HS3ST1, MT1H, MAFB, HEATR1, NRCAM, ARMCX2, LRRC17, ATP6V1D, STAT3, PI3, SPP1, ZNF587, ABHD6, GOLPH3, SELL, NID2,
WASHC4, DDIT4, ATF3, GULP1, NRIP3, HECA, KLK6, ACTA2, RAB11FIP1, PBXIP1, SCG5, SERPINA3, CRABP1, ESR1, F2R, ZMAT3, RNF167, TFF3, ITGAX, ALDH8A1, ANO1, ELMO1, SIX1, SERPINB9, MEF2C,
MYLK, CAPN6, TNFRSF10B, ZNF91, RRAGD, MCL1, ANG, TFPI2, TRIP6, ARMCX6, UGT2B28, CRABP2, CXCL2, THBD, NAP1L2, VAMP1, PIK3R1, TMEM100, PDZK1, NMRK1, CEACAM5, EDNRB, PLIN2, CMTM6, TFPI,
MCOLN1, ANXA6, ABLIM1, MRPS30, CEBPA, PNMA2, ITPKB, FAM107A, CHI3L2, HTATIP2, AMACR, CYP27A1, ZNF586, AKAP12, TNFSF4, PLTP, GOLGA7, NPIPB3, ZNF264, KLK10, RBM34, MAST4, PPBP, CLDND1, HMOX1,
TUT7, SERPINB2, TMEM176B, TFF1, TSPAN13, ARL8B, HPGD, GPX3, IL1RN, RABAC1, HTR2B, EHD3, GM2A, KRT17, CHMP2A, MT1X, GOLT1B, HAL, GABRP, ERG, CD53, TSPAN5, KRT15, ARHGAP26, CRYAB,
BMP2, KRT23, OLFM1, MMP7, SRPX2, PTN, MSX1, GPM6B, GPX1, CXCL8, LONP2, LMO2, TMED9, GPR137B, PNKP, NTRK2, AZIN1, RAB15, HOPX, TSC22D3, GSTK1, VSNL1, PF4, MMP1, SFRP1,
BBOX1, HBB, ALDH1A2, TCF4, RGS2, YPEL5, ETNK1, GATM, HMGCS2, NAMPT, HP, GABARAPL1, BCAT1, LAPTM5, SPON2, DEFB4A, RALGDS, MT1E, RAD23B, CLDN10, KCNJ16, OXTR, SORD, ARMCX3, STC2,
MGP, ATP6V1G1, MT1HL1, IFI16, BTG2, BAALC, SLPI, RSRP1, IL6ST, NOL3, UBE2H, CPS1, SCP2, PAMR1, ASCL1, MXI1, BMP4, RHOB, GLA, MAP1LC3B, UCHL1, TMPRSS11E, SNAP25, CD52, KLHL24,
IL6R, MAGEH1, KRAS, PRKCH, IGFBP2, FABP7, SPRR3, GLDC, SPINK2, NFATC4, BHMT, CLU, CYBA, RPS27L, PROM1, NOVA1, AGT, RETREG1, RETREG3, IER3IP1
